BRD-A06352508_SB 218078_VCAP_6.0_h_10.0_um
Homo sapiens, Harmonizome dataset LINCS L1000 CMAP Signatures of Differentially Expressed Genes for Small Molecules

Set type: small molecule perturbation
Association: gene-small molecule associations by differential expression of gene following small molecule perturbation
Measurement: gene expression by L1000 assay

Increased expression (24):
ADO, CCND2, EFEMP1, PRR7, ABAT, MT1F, ZFP36L2, RAMP1, TMEM158, CXCL13, 1060P11.3, BMP2, RGS2, TMEM43, TSPAN4, PTN, IL17RB, PAGE4, CCND1, CCL2, CCL8, CD14, HBEGF, SIRPA

Decreased expression (40):
BRCA1 SPDEF PCOLCE2 DLK1 MDK TMEM50A KLK11 CPM KRT1 DUSP5 PIR CLPX PLIN2 TLE1 POLE2 CBR3 UGCG HOXB7 DEFB1 HMGCS1 RANBP9 FOXO3 BASP1 FOXD1 IL7R
MUC5B ALDH1A3 TMSB15A NPTX2 CDK19 BIK ABCC4 PKM TUBB2A GDF15 RHCG PLA2G2A TFAP2A NTS FDFT1
